Gene set: Ibufenac-500 mg/kg in Corn Oil-Rat-Liver-1d
Species: Rattus norvegicus
Database: Enrichr library DrugMatrix
Set type: genes differentially expressed in rat or human cells and tissues after a compound
Resource: https://ntp.niehs.nih.gov/drugmatrix/

Up-regulated or higher (260):
Abcb11, Abcb6, Acaa1b, Acaa2, Acadl, Acadm, Acadvl, Acat1, Acox1, Acsl1, Acta2, Adamts1, Adh4, Adi1, Adtrp, Aig1, Akr1a1, Akr1d1, Alas1, Alb, Aldh3a2, Anp32e, Anpep, Arf4, As3mt,
Tat, Atf3, Atp1b1, Atp5mc3, Atp6v0e2, Bag3, Btf3, Btg2, Bzw1, C17h6orf62-ps1, C1qbp, Cacybp, Ccdc47, Cct2, Cdh1, Cdv3l1, Chordc1, Chpt1, Cidea, Cisd1, Cisd3, Cltc, Clu, Cmbl, Coa5,
Cops4, Cox10, Cox5a, Cpt1a, Crat, Creld2, Crot, Csde1, Cth, Ctsl, Cxcl12, Cycs, Cyp17a1, Cyp2a2, Cyp2e1, Cyp3a18, Cyp3a23-3a1, Cyp7a1, Dars1, Ddx1, Decr1, Depp1, Dhrs1, Uox, Dynll1,
Eci3, Ehhadh, Eif2s1, Eif3g, Eif4a1, Eif4g2, Eif5, Enc1, Ephx2, Ergic1, Esd, F5, Fabp1, Fabp7, Fam111a, Fbp1, Fez2, Fmo1, Fth1, G6pc1, Gadd45a, Gars1, Gc, Gck, Gclc,
Glod5, Glul, Golga7, Gsap, Gsta2, Gstt3, Gucy1b2, Gys2, Haao, Hacl1, Hadh, Hadhb, Hbs1l, Herpud1, Hmgcr, Hmgn1, Hnrnpk, Hprt1, Hrg, Hspa5, Hspa8, Hspb8, Hspe1, Ifrd1, Igfbp2,
Immt, Insig2, Jun, Kctd6, Kdelr2, Kgd4, Klf6, Kmt2b, Lamp2, Larp7, Ldha, Ldhal1, Lgals8, LOC120102456, LOC679725, Lrpprc, Mag, Mfn2, Mrfap1, Mrpl17, Mrps18b, Mrps35, Ncln, Ndel1, Ndufa3,
Ndufa5, Ndufb10, Nfe2l2, Nlgn2, Npm1, Nptxr, Nr0b2, Nr1h4, Nsun2, Nudt7, Numb, Odc1, Ola1, Osbpl9, Pcbp1, Pck1, Pdk4, Pecr, Pgam1, Phb2, Pitpnb, Plaa, Pmm2, Pnpla2, Polr2i,
Popdc2, Prelid1, Prps1, Psma1, Psma4, Psma5, Psma6, Psmb3, Psmb7, Psmc1, Psmc2, Psmc4, Psmd11, Psmd12, Psmd13, Psmd2, Psmd3, Psmd4, Psmd6, Psme4, Pttg1ip, Rad23b, Rbis, Rdh16, Reep6,
Retsat, Rfx7, RGD1563521, Rhoa, Rpl10, Rpl6, Rps3a, Rps6, Rps8, Rraga, Sar1b, Sec23b, Selenop, Serbp1, Serpina3n, Sf3b2, Shfl, Slc16a1, Slc25a25, Slc27a2, Slc3a2, Smpd1, Snw1, Snx3, Sorbs1,
Spcs3, Sptbn1, Stip1, SULT1C1, Sult1e1, Tcea3, Tcp1, Tent2, Tfg, Tfrc, Tmed9, Tmem14c, Tmem150a, Tmem50a, Tns1, Top1, Tpt1, Tsc22d1, Tspan31, Tubb4b, Ubqln1, Ugdh, UGT1A6, Uqcrh, Uso1,
Usp14, Vdac2, Vdac3, Vmp1, Vnn1, Ywhag, Zeb1, Zfp354a, Zfp36, Zfp36l1

Down-regulated or lower (340):
Pop5, Orm1, Trap1, Nit2, Fads2, Stmn1, Cfi, Bola1, Ccl6, Msmo1, Fasn, Srd5a1, C1qa, Asgr1, Atp5f1a, Map2k5, Ebp, Isca2, Hhex, Scp2, Hmg20b, Mtarc2, Sod1, HSD3B, Nt5e,
Pebp1, Stard10, Stac3, C3, Ccs, Slc38a3, Apoa5, Fbxw5, P4hb, Sdf2l1, Lamp1, Aspg, Fahd1, Slco1a1, Cyp1a2, Tacr1, Slc10a1, Dnajc3, Htra1, Abca8a, Aldh6a1, Canx, Raly, Selenof, Pbld1,
Ephx1, Rps20, Rrp7a, Ssr2, Lrp1, Ghdc, Ethe1, Slco2b1, Dpyd, Tmem256, Hexa, Dhtkd1, Hsd17b2, Nsdhl, Rpl10a, Snrnp25, RGD1561181, Gnmt, Akt2, Rps11, Amfr, Prdx4, Cd8b, Pdk1, Park7,
Pfdn5, Ivd, Sult2a1, Rab5if, Ppp1r3c, Gclm, Lcat, Atp6v0b, Mat1a, Cdk1, Rdh11, Nudt4, Polg2, Avpr1a, Gbe1, Plg, Yipf1, Smim14, Mif, Tst, Atp5mc1, Clp1, Pmvk, Mrpl28, Pacc1,
Ube2l6, Sec22b, Ca3, Akr7a3, Txndc15, Swi5, Azgp1, Npc2, Cox7a2l, C1qc, Gstm1, Gsta3, Fgb, Hibadh, Alcam, Tprg1l, Upb1, Ahcy, Nme1, Sparc, St3gal6, Cpn1, Dmgdh, Tmed2, F10, Osgin1,
Spc24, Cyp2c22, C4bpb, Pigr, Copb2, Cox7b, Vtn, Rab11a, Psme1, Dio1, Cyp2c11, Mgat4b, Spp2, Psma2, Emc3, Egfr, Sub1, Asic3, Crem, Mgst1, Tmem205, Cd302, Tmem53, Fcna, RT1-Da,
Csad, Cpb2, Mcee, Tmbim6, Taldo1, Serpina11, Ibsp, Aox1, Slc19a2, Cavin3, Amacr, Bri3, Pgap6, Cyp4f6, Comt, Apcs, Cdc50a, Pdia3, Ndufv2, Serpina10, Txn1, LOC120101643, Csrp1, Klkb1, Rps17,
Acy1, Slc22a1, Aadac, Carhsp1, Itih4, Ctsc, RGD1565157, Dnpep, Ppa1, Iah1, Ftcd, H1f0, Maob, Rnase4, Serpina3m, Abcc2, Nupr1, Rarres2, Ces1c, Foxa2, Anapc11, Ang, Tbca, Ces1e, Hsd17b6,
Otc, Hp, Sec11c, Dram2, Acss2, Zfand6, Helz2, Itm2c, Abcc6, Cops9, Cdo1, Pgrmc1, Sc5d, Tmem254, Srsf5, Cxxc5, Pts, Rps19, Cyp51, Apoe, Mvd, Pxmp2, Insyn1, Trir, Mst1,
Ugp2, Echs1, Tmem134, Hao2, Serping1, Dexi, Kcna2, Rida, Grpel1, Lipc, Rnaset2, C1qb, Khk, Calm2, Bkgd, Selenbp1, Erp29, Apoa2, Vegfa, Ugt2b15, Rpl32, Gamt, Eef2, Hmgcs1, Abat,
Serpind1, Dcxr, Mpc1, Ube2b, Gne, Prdx2, Wbp1l, Vkorc1, Ninj1, Acsl3, Cyp2f4, Pnp, Ndfip1, Pklr, Arhgef19, Mpnd, Cp, Ebpl, Idi1, Nedd8, Rpl12, Rnf5, Hsd3b7, Srsf11, Cops6,
Notch2, Ndufb5, Selenow, Pemt, Rpl23, Fahd2a, Cmpk1, Plbd2, Rnf130, Nme2, Cyb5a, Nrep, Plaat3, Enpp3, Cd14, Macrod1, Tmem223, Nubp1, Pccb, Lhpp, Tmem176a, Serpina3c, Rnls, C4bpa, Agxt2,
Acad8, Cyp2c6, Acly, Cd74, Znrf1, Tram1, Pgrmc2, Mtarc1, Slc25a30, Me1, Prodh2, Bsg, Slc37a4, Ndufb8, Zfyve21, Mxd4, Oaf, Fbxo9, Ddc, Apoc1, Mrps23, Dpys, Fmo5, Mrps5, Rpsa,
Gk, Itih3, Rpl39, Bckdhb, Cpq, Prph, Fads1, Pyroxd2, Adh1c, Shmt2, Prdx1, Gckr, Ppm1a, Psme2
